Organism: Homo sapiens
Source: Enrichr library RNA-Seq Disease Gene and Drug Signatures from GEO
Set type: genes differentially expressed between conditions of a GEO RNA-seq study
Resource: http://www.ncbi.nlm.nih.gov/geo/

Up-regulated or higher (498):
ACLY, ACTB, ACTG1, ACTN4, ADAR, ADNP, AFF4, AHNAK, AKAP12, AKAP13, ALDH18A1, ALDOA, ALMS1, AMOTL1, ANKRD17, ANXA2, AP000769, APC, API5, APLP2, ARCN1, ARHGAP21, ASCC3, ASH1L, ASPM,
ASTN2, ATAD2, ATP13A3, ATP1A1, ATP2A2, ATP5F1B, ATRX, B2M, BAZ1B, BCAP31, BCLAF1, BCOR, BIRC6, BLOC1S6, BLTP2, BOD1L1, BPTF, BRD2, BSG, BTAF1, C6orf62, CALM1, CALM3, CALR, CALU,
CAMSAP1, CAND1, CANX, CAPRIN1, CAVIN1, CBX5, CCDC117, CCT2, CCT3, CCT5, CCT7, CD164, CDC42, CELF1, CENPE, CENPF, CEP350, CERS2, CFL1, CHD4, CHORDC1, CKAP4, CKAP5, CLPTM1L, CLTC,
CLU, CNOT1, COPA, COPB1, COPB2, CPD, CPSF6, CS, CSE1L, CSNK1E, CTNNA1, CTNNB1, CTNND1, CTTN, CUL4B, DDB1, DDX17, DDX21, DDX3X, DDX5, DDX6, DENND5A, DHRS2, DICER1, DIDO1,
DNAJA1, DNMT1, DSP, DST, DUSP9, DYNC1H1, ECPAS, EEF1A1, EEF1G, EEF2, EFTUD2, EI24, EIF1AX, EIF3A, EIF3C, EIF3D, EIF3I, EIF4A1, EIF4A2, EIF4EBP2, EIF4G1, EIF4G2, EIF4G3, ENO1, EWSR1,
EXT2, FAM120A, FAM241A, FAT1, FBXW5, FHL1, FLNA, FLNB, FN1, FSTL1, FTH1, FTL, G3BP1, GABRE, GANAB, GAPDH, GCNA, GDI1, GNAS, GOLGA4, GOLGB1, GPRC5A, GSPT1, GSTP1, H2BC1,
H3-3A, H3C12, HACD3, HAPSTR1, HDGF, HDLBP, HECTD1, HMGA1, HMGB1, HMGB3, HNRNPA2B1, HNRNPC, HNRNPH1, HNRNPK, HNRNPR, HNRNPU, HNRNPUL1, HSP90AA1, HSP90AB1, HSP90B1, HSPA1A, HSPA4, HSPA5, HSPA8, HSPA9,
HUWE1, IARS2, ICE1, IGF2BP1, IGF2R, IK, IL6ST, ILF3, IMPDH2, INPPL1, IPO7, IQGAP1, IRAK1, ITGB1, KDELR2, KDM2A, KDM3B, KDM5C, KIAA1328, KIF5B, KLHL15, KMT2A, KPNA2, KPNB1, KRT18,
KRT8, KTN1, LAMC1, LARP1, LCOR, LDHA, LIFR, LMAN1, LMNB2, LRRC41, MACF1, MACROH2A1, MAGT1, MAP4K4, MAP7D3, MAPRE1, MATR3, MCM3, MCM4, MCM7, MDK, MDM2, MDN1, MED13, MED13L,
MED14, MGA, MICA, MIF, MIPOL1, MKI67, MLEC, MORC4, MPRIP, MSN, MT-ATP6, MT-CO1, MT-CO2, MT-CO3, MT-CYB, MT-ND4, MT-ND5, MTDH, MYCBP2, MYH10, MYH9, MYL6, NACA, NASP, NBR1,
NCAPD2, NCKAP1, NCOA4, NEDD4, NES, NF1, NIPBL, NOMO1, NONO, NOP56, NOPCHAP1, NOTCH2, NPLOC4, NPM1, NSD1, NSD2, NUMA1, NUP153, NUP155, NUP98, ODC1, OGT, ORC4, P4HB, PABPC1,
PARP1, PCBP2, PCDH9, PCM1, PCNA, PDIA4, PDS5A, PEG10, PGK1, PHF3, PHIP, PIK3C2A, PITRM1, PKM, PLS3, PNMA5, POLE, POLR2A, PPP1CA, PPP6R3, PRAME, PRDX1, PRDX4, PRKDC, PRPF19,
PRPF8, PRRC2A, PRRC2B, PRRC2C, PSAP, PSMA1, PSMA4, PSMD3, PSME4, PTBP1, PTCH2, PTGFRN, PTMA, PTP4A1, PTPN11, QSER1, RAB6A, RACK1, RANBP2, RASEF, RB1CC1, RBMX, RIF1, RIMBP3C, RLIM,
RPAP2, RPL10, RPL12, RPL13, RPL15, RPL18, RPL19, RPL23, RPL23A, RPL24, RPL26, RPL27, RPL29, RPL31, RPL32, RPL35, RPL36A, RPL37, RPL37A, RPL38, RPL4, RPL41, RPL5, RPL6, RPL7,
RPL7A, RPL7L1, RPL8, RPL9, RPLP0, RPN1, RPN2, RPS10, RPS11, RPS16, RPS17, RPS18, RPS19, RPS2, RPS20, RPS23, RPS24, RPS4X, RPS6, RPS7, RPSA, RRBP1, RRM1, RRM2, RSL1D1,
RTN3, SACS, SAT1, SBNO1, SDC4, SEC16A, SEC24C, SEC61A1, SERBP1, SET, SETX, SFPQ, SKP1, SLC16A1, SLC25A5, SLC2A3, SLC38A2, SLK, SLTM, SMC1A, SMC2, SMC3, SMG1, SMS, SNRNP200,
SOD2, SON, SP1, SPAG9, SPARC, SPEN, SPTAN1, SPTBN1, SQSTM1, SRPK1, SRRM2, SRSF1, SRSF2, SSRP1, ST13, STAG2, STARD7, STIP1, STMN1, SUMO2, SUPT16H, SURF4, SYNCRIP, TAF1D, TAGLN2,
TALDO1, TAOK1, TBC1D8B, TEAD1, TEX13C, TFRC, TKTL1, TM9SF2, TM9SF3, TMBIM6, TMED2, TMEM45A, TMPO, TMSB4X, TMX4, TNPO1, TOP2A, TOP2B, TOPBP1, TOR1AIP2, TPI1, TPM3, TPM4, TPR, TPT1,
TPX2, TRA2B, TRIM44, TRIO, TRIP12, TRRAP, TSPAN3, TUB, TUBA1B, TUBA1C, TUBB, TUBB4B, TXNDC5, UBA1, UBA52, UBB, UBC, UBE2D3, UBE3C, UBQLN1, UBR4, UBR5, UCHL1, USP22, USP34,
USP7, USP9X, VCL, VCP, WAC, WDR5, WNK1, XPO1, XPOT, XRCC6, YBX1, YWHAB, YWHAE, YWHAQ, YWHAZ, ZCCHC12, ZFP91, ZFR, ZNF106, ZNF207, ZNF638, ZNF664, ZNF711

Down-regulated or lower (498):
NEIL1, MRPS23, DHCR7, HIGD2A, TMEM223, NIPSNAP1, SNHG32, IFT27, CCND2, EIF2A, LETMD1, H2AC13, TIPARP, DNAJC12, C1orf115, H3C1, CUL9, H4C14, JAKMIP2, PAAF1, DPYD, KRR1, PALM, INTS9, TOMM6,
COQ5, HAT1, ARHGAP27, PELP1, CENPM, PRKAR1B, PPP2R3B, H2BC27P, IGFBP5, IDH3B, COMTD1, GLB1L2, PLXDC2, ARHGAP8, CHAC1, SMPD4, RP1-34B20, MRPS18B, EIF3L, MOV10, HAUS1, TIMM22, RRP15, GPR85, ANKRD16,
SMN1, ARRDC4, APH1A, PPP1R35, TCAF1P1, SUCLA2, MRPL9, H4C15, SYBU, LDHC, EDIL3, POLD2, MRPL51, MRPS27, TRMT1, UQCC2, H2BC12L, PIMREG, BORCS7-ASMT, ING5, NDUFAF8, SPC24, SLC7A6OS, RPL11, ALYREF,
H2AC12, DTYMK, NPM1P40, LARS2, MAPK8IP3, BRSK2, UQCRC1, LSS, NDUFA9, H2AC11, RPRM, MRPS34, BZW1P2, SLC7A11, H2AC21, MRPL10, ULK4P2, BDH2, GPM6A, AKTIP, FMC1-LUC7L2, MRPL22, LSM5, STON1, PPCDC,
RP11-345J4, GPC5, TMEM128, GALNT3, DNAJC11, GNPDA1, MKS1, ABCB7, OAZ1, NDUFAB1, CKB, MRPL42, H1-4, CNTNAP2, H2AC20, MRPS15, H2BC15, H2AC18, TRMT61B, RPS6KA2, METTL2B, RP11-544M22, SAMD9, ACAT2, FAM216A,
EXOSC10, SMIM30, RFC4, CCDC12, RP11-325O24, TIMM21, H4C1, GSS, SOX4, PCLAF, LDHB, PICK1, MRPL58, BLOC1S5-TXNDC5, TNNT1, EXOSC8, AXL, RUSF1, XXBAC-BPG246D15, PRKG1, BABAM1, KAT5, TSR1, H2BC26, RP11-1035H13,
RRP7A, BCAT2, SEMA3C, TSPO, H1-2, WARS2, H3C15, ATP5ME, RNF128, H2BC7, ASS1, H4C4, CAMKK1, EIF2D, PRKAG1, MRPL45, DDX1, ATP5PD, RPTOR, ATP5PO, SACK1A, MFN2, TDP1, H4C11, PSRC1,
RASSF2, IFRD2, NME3, CA11, ARL2, ISOC2, MAGEF1, HMGB1P5, SENP3-EIF4A1, PRELID3B, PHGDH, COIL, PRDX3, CCDC106, DDX60, EPHA3, SMG1P2, ERAL1, AK2, CIAO3, DNAJB14, GTF2H3, CCDC43, LDLR, H2AC25,
VPS52, GPC6, LPAR4, SRSF5, MRPS9, DHX30, PARVB, B4GALNT4, RAD23A, H4C16, TSSC4, PACS2, H2AC19, LOC102724560, H2AC17, MTA1, TIMM8B, H2BC21, RRP7BP, FIZ1, NPNT, MTHFD2, MTX3, ALPK1, DNAJC13,
FAHD1, ARL15, CDKN1B, PPP1R8, NDUFS2, LSM7, TMEM242, YARS1, REXO1, PET117, NABP2, ARL5B, CDKN3, PTER, FKBP8, RAB38, EYA2, TMEM107, CTB-63M22, ZNF536, H2BC11, FZD2, MORN2, MRPL19, METTL17,
DYNC1LI2, PPEF2, PLEKHB1, FAT3, NCALD, MED24, URM1, ZSCAN18, UROD, GIPC1, RASL10B, TMEM126B, PMF1, MRPS18C, NEUROD1, EIF2S2P4, NOP53, PMPCA, ANK2, HNRNPA1P67, SLFN11, CIBAR1, CENPA, ZNF75A, RANBP6,
H2BC18, NEUROD2, CKMT1A, SDHAF2, H2AZ1, GLOD4, C2orf42, PCSK5, STUB1, SEC31B, ABRAXAS2, MRPL32, H2BC17, H4C2, PDPK2P, CTD-2545G14, GLS2, ULK3, GATB, LRRC7, H4C5, ZMAT2, H2AC6, MCOLN2, ABCA3,
H3C14, GPX8, ANXA1, LPCAT4, CDKAL1, GALNT18, CCDC71, PYCR1, ASPSCR1, EMG1, STPG1, PSAT1, ATF4, DDX39B, FGF23, ENSA, SINHCAFP3, CTD-3074O7, BCL2L13, SAMD12, ZNF569, HNRNPA1L3, ASNS, HLA-DQB1, IFT140,
RP11-73M18, AS3MT, H3C10, NIBAN1, NADSYN1, TVP23C-CDRT4, C1QTNF3-AMACR, AC004556, MTMR14, NME4, MARS1, KAT8, PTPMT1, UPK3BL1, GTF2H2C, RABL6, SHF, H2AX, SLIT2, GNAL, MRPL49, H2BC12, LSM3, RPS13, CCDC127,
ERICH1, SCAF1, PWWP3B, MTX1, PIN1, SCN9A, RP3-461F17, DDIT4, USP18, DHX35, HES4, BTN2A2, MRPS24, DMKN, DMAC2, IPO11, PLLP, STYXL1, MMAB, ADISSP, DNAJC25-GNG10, IQCJ-SCHIP1, NOL11, SMG5, PRMT1,
EIF4EBP1, MRPS7, TXNIP, FOXP2, NDUFS8, STRAP, SSU72, MRPL46, ADM, GNG4, SAP30BP, H3C2, RPL13A, KCNJ2, FAT4, SMIM20, AMDHD2, HMGCL, H2BC5, KLF9, ALKBH6, RPS2P5, ZNF302, RBMS3, ACP1,
RP11-1070B7, WDR27, NDUFB10, DNAJA3, EML2, NPM3, RPL22, SNRPD1, PNPO, SLC25A11, MRPL47, MAP2K7, ALDH1B1, ZNF358, EIF2S3, HSPD1, ADPRS, MRPS22, GPR160, NDUFA7, MZT1, PRRG3, SESN3, COL26A1, VPS50,
CADPS2, CSRNP3, SPPL2B, EIF3F, MPDU1, TOMM22, PSPH, ALG8, PGAM1, H2BC4, PRICKLE4, RP11-468E2, BTN3A2, CDKN2A, RP11-651P23, CARD11, PAIP2B, SPTLC1, RP11-641D5, YARS2, PCDH18, IDI1, PNN, MSMO1, ERBB4,
TMEM178B, C1orf159, H3C13, NRSN1, NGDN, ENPEP, CDKN2C, SCD, MSANTD3-TMEFF1, C12orf43, CAP1, FASTKD2, EXOSC5, INSIG1, NUDT21, ABT1, H2AC15, MKX, PFDN1, MRPS35, H2AC4, LYPD1, PRELID1, PSMC1P1, RPL35A,
INO80E, LRRC42, UBE2V2, LONP1, PIK3R3, MANEAL, MINDY1, GMPR2, ASB13, MRPL11, STC2, NDUFS3, SIRT5, MIDN, DEPP1, QTGAL, LMF1, PRELID2, LBHD1, H2AC7, MARCKSL1P2, TTLL1, ID4

Gene list: 5-Azacytidine-CdR HEK 293T GSE62591
Study: GSE62591
